# BRD-K07005393_-666_MCF7_6.0_h_10.0_um

Organism: Homo sapiens
Source: Harmonizome dataset LINCS L1000 CMAP Signatures of Differentially Expressed Genes for Small Molecules
Set type: small molecule perturbation
Association: gene-small molecule associations by differential expression of gene following small molecule perturbation
Measurement: gene expression by L1000 assay

Increased expression (56):
ALDH2, VSIG4, VIM, GFPT1, BLNK, FBLN1, SOX9, DEPP1, CEP57, SCGB1D2, ECM1, CNN3, PLAAT3, STOM, KDELR3, LCN2, SERPINA3, 1060P11.3, CX3CL1, TMEM45A, FKBP14, CEACAM6, ABCG2, CSGALNACT1, SCNN1A,
OLFM4, TRIM2, SLC1A4, GLRX, TMED2, POLD4, SEC31A, HSPA4L, MGP, CRIP1, ROBO1, CEACAM5, VAMP8, KRT18, DNAJB9, IER3, DDIT4, ASNS, AKR1B10, LMO3, HGF, CHAC1, SHC1, CDK5RAP3, NUPR1,
DDIT3, SFRP4, AGR2, SERPINF1, HMOX1, TFPI2

Decreased expression (31):
MYBL1, KANK1, ABAT, NAB1, CD9, BCL11A, FABP5, ALCAM, CD36, KCNJ15, TACSTD2, MAGEA12, MAGEA6, ANPEP, PRKD3, DCK, CREB1, KCNJ16, ID2, SPINK2, ZCCHC2, KNG1, ID1, H2AX, RRS1,
PHACTR2, KRT17, MAGEA3, KRT14, CDCA4, TENT5A
